BRD-K18467341
Homo sapiens, Harmonizome dataset LINCS L1000 CMAP Chemical Perturbation Consensus Signatures

Set type: small molecule perturbation
Association: gene-small molecule associations by differential expression of gene following small molecule perturbation
Measurement: gene expression by L1000 assay

Increased expression (3):
- TUBB6 (tubulin beta 6 class V)
- CDC25B (cell division cycle 25B)
- RELB (RELB proto-oncogene, NF-kB subunit)

Decreased expression (6):
NUP85, KDM3A, PSIP1, ACOX1, GGA3, NAT9
